Organism: Homo sapiens
Source: Harmonizome dataset LINCS L1000 CMAP CRISPR Knockout Consensus Signatures
Set type: gene perturbation
Association: gene-gene associations by differential expression of gene A following perturbation of gene B
Measurement: gene expression by L1000 assay

Increased expression (249):
LGALS13 NR2F1 LTF CEACAM5 FABP4 SFRP1 ID1 PBX1 A2M AMH CEACAM6 SPARC HS2ST1 ACTG2 ARID4A PRMT1 KRT15 HOPX LAMA4 RHOBTB3 MEIS2 S100A8 DLK1 IFI16 PTGER4
HBB MAGEA3 HEY1 ALDH1A2 PRKD3 PLPP3 OLFM4 FMO2 C3 CEBPA NEBL TBX3 CADPS2 ZBTB38 LYZ IGF1 KANK2 FKBP10 DLST GNAS DPYSL3 GET1 WNT5A MDFIC SRPX
IFRD2 MTMR11 ACTB CD53 AQP3 FCGBP TSPAN5 AKAP12 GSTA4 ADGRL2 CYP4B1 SLC22A4 SORL1 SOBP FOXN3 RNASE6 MARCKS SRSF1 SMC1A SPARCL1 LMO2 C7 GARS1 PLAT CRABP2
MAN1C1 TLE4 GABRP LCP1 XPO7 SSBP2 NDNF ADORA2B CHRDL1 RAD23B DHRS3 DCHS1 ROBO1 DPYD NES MS4A6A TADA2A LPAR6 NUCKS1 LMNB1 CHST2 CD302 RARRES1 MYH11 PDE4B
ASAP1 G6PD RNASET2 EDNRA LAPTM5 TNC ID4 GANAB CCR5 ELAPOR1 OXTR CTSS MRC2 GPD1L ANXA6 KYNU GALNT12 ADCY3 FABP7 PTPRN2 FXYD3 PRKCA PTCH1 SDC2 GPX2
CSGALNACT1 NREP CDH3 SELENBP1 DMD SLIT2 ACP2 FOXF1 TRIM29 ITGB2 TMEM158 CDC42EP4 IRF8 LAMP3 LGALS1 CFI KIF5C FXYD6 METRN PGD ISL1 TNFAIP3 SRPX2 TNS1 SLC15A2
HCLS1 MSL1 PEG3 EDEM3 PCYOX1L SORBS1 CX3CL1 MAGI2 EGR2 TCF4 RPS6KA1 COL4A6 PDE8B GABRE SPRY2 ZNF185 FLNA AK4 RNF167 RRAGA GLIPR1 NR2F2 MSX1 TFPI ARB2A
IDH2 ADAM19 SEMA3C SYNM FHL1 TSPAN7 TACSTD2 ANOS1 TFAP2C HAUS4 MGP ABLIM1 VWA8 PAN2 SELL TIA1 UNC13B PDE4D SMARCA1 COLEC12 GALNT7 SCAMP1 GYPC CCR2 KCNN4
HERPUD1 ACTA2 EIF5A EXPH5 EDN3 NCAM1 TGFBI SRPRA ATP1A1 COL7A1 CEP15 LMOD1 PIGB CPE TFF1 PRF1 CREB3L1 CD200 CRYBG1 NFATC3 NELL1 ASH2L MOXD1 GBP1 IL13RA2
SERPINB5 DACH1 MECOM CD14 CNN1 ALDH1A1 MSMB GIMAP5 LHFPL6 SCGB1A1 DIO2 AOX1 NHERF1 KRT5 MS4A4A TRIP13 TRMT5 TRPS1 EFEMP2 HLA-B TMPRSS4 KIF20A LGALS3 ACP6

Decreased expression (248):
CHAC1, EIF1AY, ARPP19, PLAAT3, NVL, TIMM22, FIS1, KLK5, ASS1, CRYAB, DEGS1, COMP, BPHL, KDM5D, HAL, IPO13, SST, FGFR1, PLA1A, DDIT3, PPP1R1A, SLC1A1, AMDHD2, SPINK1, GADD45A,
EFHD1, NPY1R, RPS4Y1, ACAN, FXYD2, ASNS, CKS2, CTH, PENK, HSPB1, GULP1, E2F2, CLEC3B, PDZK1, IFI27, SPON2, ALDH8A1, PPP1R16B, DSP, HSPA6, CLCN4, ANKRD11, GPR88, CALB1, CNPY3,
H2AZ2, TPSAB1, SKIC2, THY1, PLK2, RHOD, PECR, SLC3A1, CNIH4, PPM1B, KLK6, NDUFB7, PDCD10, VNN1, SULT1C2, FAIM, KLK7, STC2, SLC30A1, DDX3Y, SLC25A16, MRPS10, ARG1, SIRT3, OSBPL8,
NCDN, FTH1, RRAGC, DNAJC6, TM4SF4, KRT14, FAM117A, WDR91, CRP, RNF128, TCL1A, SCGB1D2, THBS2, GRK2, STK26, COL11A1, MYRF, CCNG2, PCK1, BAMBI, CRCT1, GNMT, ZC3H15, PLPPR1, HPN,
CST6, ZNHIT1, PPBP, CDSN, GAL3ST1, PBLD, CTBP2, SCAF4, SLC38A4, DSC1, HMOX1, ITGAV, USP9Y, MYCN, G6PC1, PIK3CB, COL2A1, AKAP9, SWAP70, SNAP23, INHBE, CRIP1, LRRC15, SC5D, SNAP25,
ATP2B2, RPS26, RORA, UGT2A3, DPP4, BTK, HPR, PPP3CA, NPIPB3, ABCC4, FAM110B, PYCARD, RABGGTB, E2F3, CD79B, ADIRF, LORICRIN, FGB, CALML5, ADGRG2, MFAP3L, LCE2B, TNNT1, THBS3, TFPI2,
CA6, BTF3P11, GBA1LP, LRRFIP1, SLIT1, ENPP1, PKP2, VPS4B, CFHR4, CD37, ANXA4, SLCO4C1, PTK2B, TES, MYT1L, DLX5, UGT2B4, BIK, RPS27L, DCLK1, TTR, RAP1GAP2, F13B, VCAM1, MEA1,
PTS, ZNRD2, GLYAT, LIMD2, BIRC3, KRT34, TTTY15, HAS1, ANGPTL3, STXBP2, GBA3, ARHGEF2, DSG1, ENAH, PPP1R14B, IFT25, NUDT4, GLUD1, SHTN1, UGT2B15, PTGS2, POLR2D, PPCS, CDH16, BAD,
ZNF91, HIP1R, SQSTM1, THBS1, FOLH1B, AFM, SERPINB2, FGL1, WT1, SAR1B, SH3TC1, ARHGAP29, FBXO28, SCGB2A2, ULK1, F5, ATP6V1E1, SLC2A6, AMOTL2, LAMTOR3, PERP, MAFG, MOG, HBS1L, TIAL1,
NFATC1, CLCN7, AEBP1, KIF1A, CAPZA2, ATP6V1F, MAMLD1, TUBB2A, COL9A2, H1-4, EAF2, FGA, LYRM4, ZNF544, ILKAP, MTFR1, GATA6, NFU1, UGT2B17, INTS13, CYB5A, CYP2C8, ERBB3

Set: FAM20C
family with sequence similarity 20, member C. This gene encodes a member of the family of secreted protein kinases. The encoded protein binds calcium and phosphorylates proteins involved in bone mineralization. Mutations in this gene are associated with the autosomal recessive disorder Raine syndrome. [provided by RefSeq, Apr 2014] (NCBI Entrez Gene Database, 56975)
Link: https://ncbi.nlm.nih.gov/gene/56975
